Organism: Homo sapiens
Source: Harmonizome dataset Tahoe Therapeutics Tahoe 100M Perturbation Atlas
Set type: drug perturbation
Association: gene-drug perturbation associations by differential expression of gene following drug perturbation
Measurement: gene expression by RNA-seq

Increased expression (100):
EGFR, GAPDH, INTS6, PITPNC1, MCL1, ARIH1, GPRC5A, SLTM, HIVEP2, CEMIP, EGR1, EFNA5, RPS3, FNDC3B, SEMA3C, SMAD3, RNF213, RPS12, MYO1E, CEACAM6, RAD51B, TPT1, THSD4, CEACAM5, HOMER1,
ZSWIM6, IFI6, IMMP2L, RPL37A, AREG, HSPA8, GRB10, TNFAIP8, PABPC1, NSUN6, DSCAM, BCAR3, EPAS1, DOCK5, SAMD4A, SLCO4A1, NR4A3, B2M, ARRDC3, SOD2, RPL35A, ENO1, ABTB2, NR4A1, SHANK2,
OAS3, BMP6, EIF2AK2, SP100, CRIM1, RPS8, KCNMA1, RPS25, SIK3, NR3C1, RPS29, CCSER1, PHLDA1, TRAPPC9, NFKB1, EYA2, CXCL8, LPP, SMOC1, HSP90AA1, RPL11, ATP1B3, DOCK1, BACE2, RPS27A,
RPS17, GPHN, PTPRM, SVIL, SLC12A2, VMP1, S100P, VOPP1, CPE, HLA-B, RALGAPA1, FOXP1, MX1, CTBP2, CAPZA2, RPS13, CMIP, TANC2, STC1, IFI44, TMEM45B, RERE, NABP1, FTH1, PDE4D

Decreased expression (100):
TXNRD1, GCLC, HSPA5, OSMR, AKR1C1, DDX17, TES, H1-0, TMEM165, HSP90B1, ITGB1, PTGS2, LAMC2, BRWD1, HDLBP, TOP1, MKI67, BIRC6, NGLY1, PRRC2C, RBM39, PGK1, PPFIA1, LMO7, YWHAZ,
ZC3H11A, OGA, LANCL2, GSK3B, CAMTA1, BRWD3, RAB27B, SLC7A11, LAMA4, RICTOR, ARFGEF2, SEPTIN2, ASPH, FTL, NAMPT, ZMYM2, ZFC3H1, PTMA, CANX, UBE2D3, RBPJ, CAV1, PKM, WASF2, ABLIM1,
ANKHD1, BZW1, SEC31A, PJA2, STRN3, PDIA3, NFE2L2, PATJ, RBM25, NDE1, SEC24D, RTN4, SUCO, GPAT3, BIRC3, PTPN12, GM2A, MATR3, KDM2A, KDM3A, KDM5B, CLTC, MARF1, KANSL1, PPP2R2A,
PPP3R1, WDR45B, ITFG1, DNAJC3, ADAM17, TKT, ACBD3, RAB1A, SLC38A1, UBE4A, MGST1, SCD, TSC22D2, RAD21, NPC1, MARK3, TLK1, RAB10, ASH1L, KMT2A, GORASP2, LMAN1, PUM2, CDCP1, RC3H1

Set: Lapatinib ditosylate_NCI-H1573
Lapatinib ditosylate perturbation in NCI-H1573 cell line (Tahoe Therapeutics)
